# TRIP12

Organism: Homo sapiens
Source: Harmonizome dataset CM4AI KOLF21J CRISPRi Gene Perturbation Atlas
Set type: gene perturbation
Association: gene-gene perturbation associations by differential expression of gene A following perturbation of gene B
Measurement: gene expression by RNA-seq

thyroid hormone receptor interactor 12.  (NCBI Entrez Gene Database, 9320)

Increased expression (199):
ZBTB16, CORO6, SOSTDC1, TMEM233, EXTL1, POTEF, GPR83, LRRC10B, LGALS7B, USP50, VCX3A, MAGEB3, NUTM2F, ZG16, LRG1, CIMIP4, CLUL1, CYP2A6, SIX1, OLIG3, IL22RA1, PKP1, OR10A4, LRRC53, HBA1,
ASPA, CSTL1, FAM221B, ARHGAP36, SLC23A3, TMEM121, NRROS, MEIG1, SMCO3, FGF9, DNAH2, RTP3, NMUR1, TNFSF4, AIPL1, OR5AN1, MSC, TBATA, ADAT3, GMNC, C9orf152, THRSP, CD34, SERPINA10, FAM167A,
IL16, C15orf62, FAM228A, COXFA4L3, PDF, TRAPPC3L, TYROBP, ST6GALNAC1, STING1, DUSP29, H1-8, H2BW2, CIMIP3, TBC1D3I, SMIM47, MOV10L1, PLEK2, OR2D3, SLC6A2, LAX1, NAPSA, LINGO3, SELPLG, ZACN, SIX2,
NDRG1, ELAVL4, ZNF436, CAPN11, MSX2, SBSN, PGA5, TIMD4, OR1R1, GHRH, PSKH2, THBD, RGS13, DNAJB13, ABCG8, APOF, PYHIN1, ITGB3, SMIM22, CD200R1, PRSS54, GPR62, A3GALT2, TRIM29, KCNA6,
EDN3, SUPT20HL2, APOC2, NPBWR1, TRIM50, TRIM55, TRADD, ENTPD8, KLF4, C2CD4B, PCDHGA4, AGXT2, KLHL1, EVPLL, CST4, HAND2, ADIRF, TIGD3, CYP2W1, PPY, MSMP, ANKRD2, FAIM2, TGM1, MEIS1,
PADI1, FAM151A, GOLGA8S, ANGPTL5, KCNK18, GOLGA8T, APOL1, KCNJ15, ASAH2, EPX, SH2D1B, CSF1R, MOBP, LST1, OR13G1, DEFB135, NPAS4, STAT5A, CRACDL, CFAP119, RGPD1, PRAG1, REN, IL11RA, CMC1,
AKT1, DLG3, SAV1, MRPS18B, PAIP1, SSH2, IARS2, ROR1, TMEM161A, ZFR, BMS1, KLK5, GIPC3, CCDC198, DTNB, ABCC9, MYO1G, VPS54, SAP25, CCDC184, SIL1, MORF4L2, MSTO1, ZSCAN16, YARS2,
VPS39, ZNF567, TIMM9, RAB13, ODR4, RSRC1, DNAJC4, FNDC3B, ZNF684, DPH1, NT5C2, GXYLT2, ZBTB40, SAMM50, NKX3-1, PCDHA6, TTK, C1orf105, CRIP1, SCAF4, SLC35A2, ASXL2, KBTBD7, EIPR1

Decreased expression (119):
MMRN2, PLEKHN1, GSG1, ZNF774, PLAC8, CES3, ERICH6, PDGFRL, NAIF1, ZC2HC1B, NRSN1, RUMY1, SOST, EGFL6, ASCL3, PAX7, MSANTD1, LONP2, ZFP28, ACTL8, GSTT2, PLXNA4, NPAP1, HCRTR1, CNTNAP4,
PARP3, GDNF, VAMP2, KCNRG, GFPT2, TNS4, RLN1, AKR7L, OXT, FPR3, GALR3, KCNJ13, CMPK2, TLR7, ITGA11, AQP3, FAM50B, TRPA1, ANKRD65, CDHR4, HPX, ILRUN, APOBEC3G, STAB2, INCA1,
RPS21-DT, ANXA10, C1orf162, ABHD1, HDHD5, SMPD1, GDF3, PPP1R27, PRG4, TSPAN16, RANBP3L, MN1, DPAGT1, NDUFS5, ZBTB45, PXK, D2HGDH, TNFRSF13C, ZNF284, NACA, JMY, IARS1, RNF220, WDR75, NUP107,
POM121, SYNPO, SV2C, MROH8, AGFG1, ZFYVE16, DCX, MPI, AGL, TOR3A, NKRF, ZNF551, TAC1, UQCR10, NAALADL1, CPSF2, CAVIN1, EPHA10, ARC, KCNAB3, B4GAT1, RUFY1, CFAP52, ZIC1, LEF1,
PGBD4, PANO1, CFAP70, SBK2, PRMT1, GJA1, AOAH, TSACC, GARS1, SETX, RNF2, RPL41, SMARCAD1, GALNT7, SRP54, ACAA2, FSAF1, CPVL, MAPK14
